# GSE147662 0 V 1 NICOTINAMIDE MOUSE

Organism: Mus musculus
Source: Enrichr library RummaGEO DrugPerturbations 2025
Set type: genes differentially expressed after treatment with a drug or compound
Resource: https://rummageo.com/

Up-regulated or higher (1215):
Als2cl Phf21b Ccdc159 Ppp1r26 Rbpms Dock1 Gucy1a1 Lzts1 Dusp3 Prkce Nfat5 Cyp4b1 Mettl27 Slc6a15 Obsl1 Sgsh Arhgap23 Ghrl B4galnt4 Clstn3 Scai Fbxo32 Mapre3 Nupr1 Clip3
Igf2r Abat Fam171a1 Dip2a Cfap96 Neu3 Mpzl1 Cul9 Irf2 Il2rg Pgap4 Unc13a Coq8a Catsperg2 Gprc5b Synm Sbspon Clec9a Adamts6 Tert Pex11a Asb13 Arhgef12 Atosa Pabpc4l
Wdr19 Mink1 Bcam Gpr161 Cdkn1c Chrm3 Gadd45g Mpped2 Il17re Inka1 Zbtb20 Camk2d Naprt Dsel Aldh7a1 Ece1 Sertad2 Gbx2 Eml6 Scml4 Lax1 Zdhhc1 Mamld1 Pkia Pcdh7
Ccdc60 Bach2 Fchsd1 Ocln Snx24 Tjp1 Ccdc157 Map3k8 Abcg2 Sesn1 Ctsf Txnip Shfl Zfp462 Trib3 Adgrg2 Smarca2 Sult1a1 Cobll1 Ca2 Gpx7 Golm2 Tfr2 Evc2 Prrg4
Ptgfrn Nol4l Mamdc2 Stau2 Tmem40 Zfyve9 Prr15 Ptpn14 Thsd1 Plekha5 Tom1l1 Gch1 Pim2 Shank3 Foxa3 Sox18 Lrrc49 Tle6 Etv5 Ccdc136 Irf6 Cdk18 Septin5 Ntn3 Vwa1
B3gnt3 Lama4 Pde1c Pros1 Itga3 Ptpn21 Tmem47 Kcnb2 Mfsd6 Elapor2 Paqr5 Rhbdf1 Ak1 Muc1 Hdac11 Unc13d Ift56 Espn Cd99l2 Erln Ttll7 Zfr2 Hoxa3 Mdfi Mrtfb
Pdk2 Rbpjl Synpo Il12rb1 Mturn Myh7b Ddr1 Dmwd Rnd3 Hoxa2 Rigi Rragb Syngr1 Ahnak2 Abcg1 Srxn1 Dennd1c Kif21a Rorb Prdm5 Otub2 Gstt1 Acot11 Eps8l2 Sbf2
Crb3 Cdc42bpb Gm527 Socs1 Myo1e Saysd1 Dnaaf3 Ptafr Plekha8 Insl3 Hoxb8 Pcmtd1 Nap1l3 Inha Nr1d2 Spry4 Usp18 Nsmf Obscn Prom2 Upp1 Robo3 Plxnc1 Ranbp17 Pcdhgb4
Tsc22d3 Plscr2 Ankrd63 Spon1 Efnb1 Hivep2 S1pr4 Cttn Alpk3 Smagp Sec14l2 Mindy1 Plxna1 Rbp1 Mfhas1 Cgref1 Rtl5 Trpc6 Nkpd1 Zc3h12b Fads3 Shtn1 Cish Rarg Lrfn1
Stard9 Large2 Arhgap29 Col18a1 Robo4 Flt3l Arhgap6 Sh3yl1 Gfi1b Letm2 Tcf7l2 Sdc2 Ptger4 Ptgs1 Ifih1 Alcam Raver2 Fn3k Cacnb2 Lgr4 Fgr Aqp9 Prrt2 Abhd8 Xrcc5
Ltb Hgfac Gas6 Spmip4 Rab27b Dtx3 Lurap1 Rrad Rundc3a Tamalin Ltbp3 Chst2 Mmp14 Tead2 Nab2 Eid2 Zmynd15 Pard6b Marchf9 Boc Sorbs2 Rec8 St3gal1 Dexi Krt7
Arhgef26 Yes1 Ikzf4 Map1b Akap7 Trp53inp1 Trp53i13 Fam184a Uaca Mn1 Micu3 Arhgap12 Foxo1 Socs5 Tmem71 Zcchc14 Ppfibp2 Clu Phf1 Dkkl1 Six5 Edar Palld Vamp5 Pglyrp2
Cdk14 Cd55 Pm20d2 Rhoj Cyp4v3 Pde4b Prkaa2 Rab11fip3 Mecom Tanc2 Samd12 Ttc8 Rab38 Pgr Ptprj Tmem38a Bex4 Fmnl2 Vldlr Zfp608 Hoxb4 Cbx7 Klf12 Plpp3 Igsf10
Cavin1 Reep2 Meis1 Rhbdd2 Prxl2a Eya1 Sema3f Tmem102 Csgalnact1 Slc14a1 Pclo Crim1 Tmie Cdk17 Erg Mnmip1 Gnat2 Nr3c2 Ccm2l Ndrg1 Rab37 Ccdc120 Ehd3 Pdgfd Maged2
Cers4 Npr2 Itm2a Slc18a2 Arhgef40 Adarb1 Cuedc1 Muc3a Unc13b Lancl3 Myo6 Nrarp Fads2 Lrrn4 Castor2 Ankrd50 Acacb St3gal6 Bcl11a Dmd Nrgn Slc16a9 Cfap92 Snap47 Tinagl1
Gpr183 Spry1 Phldb1 F2r Eppk1 Tmem140 Mycn Ube2l6 Ddi1 Runx1t1 Zfp57 Gata3 Rhoq Cep170b Pcmtd2 Cx3cl1 Inca1 Cpne8 Tro Tek Mtss2 Reep6 Zfhx3 Esam Evc
Itih5 Dennd2d Igf2bp1 Klhdc7b Angel1 Kif5a Cxcl16 Selenow Fhdc1 Bhlhe40 Jak3 Luzp1 Crispld1 Spire2 Nlrc5 Prkch Nynrin Ddit4 Triqk Myl10 Ift81 Anapc2 Abhd6 Vipr2 Art4
Rell2 Frmd4b Klhl13 Sytl5 Lsr Atp9a Padi1 Dsc2 Hoxa5 Ephx1 Rhof Cnot12 Kazn Sh3glb1 Sdc4 Ctsw Hoxb3 Pard3b Tgm2 Mims2 Angpt1 Slamf1 Col4a2 Inppl1 Flrt1
Selp Fscn1 Fmo5 Jam2 Plekhg1 Epcam Insrr Relb Sack1h Rnf180 Cyyr1 Asah2 Stxbp4 Gas2l1 Myh10 Sesn3 Batf2 Spns2 Rad9b Efna1 Ccdc85c Tgfbi Mansc1 Ak5 Ypel4
F2rl3 Hoxb5 Heg1 Cldn12 Anks6 Eva1b Sdsl Faxc Rsad2 Igip Arhgef10 Tbxas1 Jag2 Rassf6 Mkrn3 Lmcd1 Mapk12 Adamtsl5 Matn4 Carmil2 Ezh1 Amotl2 Ninl Cbarp Tecpr1
Prkca Patj Mpdz Ypel3 Ephb4 Tmem37 Gprin2 Zfp2 Rufy2 Pygm Hoxb6 Sla2 Tnfrsf18 Kdr Tal1 Rab40b Hoxa10 Lrch2 Mageh1 Cyth3 Gprasp1 Zfp512b Nfkbiz Cdcp1 Exoc3l
Rtkn Kiz Panx2 Ldhd Rin2 Mef2c Ppp1r9a Sel1l3 Me1 Stard13 Rilpl1 Lpin1 Pdcd1lg2 Cxxc5 Bex2 Lmo2 Slc26a11 Pde9a Podxl Apbb1 Adora2a Fndc4 Prex2 Dst Zfp532
Tie1 Acad10 Rcn3 Pgap6 Smarcd3 Zg16 Cyp26b1 Nhsl3 Nfatc2 Prr5 Uba7 Shisa5 Gimap4 Zfp36l1 Gramd1c Spo11 Rtp4 Cc2d2a F11r Cfap47 Nwd1 Ptk7 Wwtr1 Lrrn1 Inafm1
Kazald1 Usp54 Aldoc Crebrf Plcl1 Stard10 Rai14 Clec1a ZNF205 Slc8a1 Plxna4 Grb10 Aph1b Dll4 Prdm16 Klc3 Herc3 Serpinh1 Mpl Sgms1 Gns Il18 Zfhx2 Myo5c Eng
Arpin Gpr162 Gpr87 Phactr1 Tcf15 Eeig1 Lonrf2 Sbk1 Tmem158 Fkbp10 Trp53i11 Tspyl4 Tmem163 Map9 Glul Vdr Exoc6b Bmp4 Bend7 Col4a1 Agpat3 P4htm Mllt3 S1pr1 Tns1
Tmem80 Rnf208 Smim10l2a Abcc3 Pcdhga12 Snrpn Hivep3 Sorbs3 Cmtm4 Nceh1 Tmtc2 Blvrb Npas2 Ccdc28a Rnf24 Magi2 Ppm1l Ttc28 Arhgap5 Tle2 Sash1 Cirbp Zfp521 Btbd3 Anxa4
Inpp1 Cln3 Abca5 Tnfsf4 Pear1 Slc18b1 Dnm3 Ahdc1 Nrbp2 Eps8 Coro2b Tns2 Foxj2 Crebl2 Mast4 Grin2d Npdc1 Slc16a12 Card10 Fggy Rorc Cacnb1 Atp8a1 Itga6 Mtnr1b
Csad Ptprk Smad3 Pnck Crtc1 Cd96 Pawr Epb41l1 Rcvrn Mcoln2 Retreg1 Ssbp2 Prkg1 Tcp11l2 Hmgn3 Tdrd9 Sigirr Armcx6 Epas1 Hlf Capn5 Adgrg1 Basp1 Nsun7 Lrrc51 Exoc3l4
Slc23a2 Zfpm1 Sgsm1 Bcl9l Scaper Rps6ka6 Lat Slc44a1 Etfbkmt Zfp467 Pnrc1 Atp6v1g2 Adcy6 Fah Zfp503 Thrb E2f5 Efnb2 Gcnt2 Stk39 Sorbs1 Numbl Gabbr1 Dzip1 Prkd1
Erp27 Elmo3 Shisa7 Pigp Cadps2 Rbpms2 Rusc2 Nfia Vmp1 Arhgap32 Fzd6 Slc35f2 Dlk1 Rasgef1b Rdh10 Palm3 Trpm6 Eya2 P2ry14 Fgf11 Tcaf2 Ltbp4 Prnp Tgfb3 Neo1
Fetub Calcrl Tbc1d9 Clic5 Meis3 Adam22 Cd276 Msi2 Ehbp1 Noxo1 Lgals3bp Klf10 Gsap Fstl1 Sptbn2 Fads1 Fam171a2 Sptbn4 Prune2 Cnrip1 Fzd8 Ppp1r16b Srgap3 Armcx1 Tbc1d12
Clec1b Cyp19a1 Fhl1 Fcgrt Arrdc4 Sspn Gprc5c Jam3 Tmem63b Rab6b Vwf Slc12a7 P3h3 ZNF23 Oxr1 Nrk Lpar6 Pkp2 Klhl4 Loxl3 Arhgef5 Mtcl2 Ssh3 Acox1 Mylk
Pwwp3b Slc37a1 Osgin1 Pde8a B3galt1 Igdcc4 Htr2a Nr4a1 Nrip1 Bmpr1a Trip6 Samd9l Sgce Zbtb42 Acer2 Arhgef9 Tspan13 Susd3 Grik5 Krt18 Bmp1 Gprasp2 Aig1 Snn Zbtb10
Dlg3 Scarf1 Cdc42bpa Fam135a Vegfc Trpc1 Fgd5 Myo1h Syne2 H1f0 Rapgef4 Agbl3 Tjp2 Hpgds Traf1 Dnajb2 Amigo2 Lratd2 Tnip3 Spred3 Slc12a2 Fat1 Tmem62 Cldn5 Clec14a
Smox Maged1 Tbkbp1 Emcn Galnt12 Hoxb2 Zfp287 Unc45b Ormdl3 Prkag2 Ptger3 Tom1l2 Epsti1 Zfand5 Gp9 Pkn3 Ppp1r13b Kcnk5 Itgb3 Bmpr2 Pou6f1 Camkk1 Tmem176a Oas3 Slc2a3
Pde1b Aplp2 Zc3h6 Hemgn Tmem271rt Myof Tshz3 P2rx1 Prr36 Nacc2 Dip2c Gimap1 Rnf150 Trim62 Gabarapl1 Fgfr3 Cbfa2t3 Dsg2 Abca4 Slc2a10 Xkr6 Dpy19l2 Slc30a4 Fbxw10 Krabd3
Klhdc1 Ccdc92 Aebp1 Maml2 Tm4sf1 Rgs1 Zfp354c Zfta Rbms2 Slc16a2 Arhgef28 Src Epb41l5 Magee1 Slc16a5 Ccdc39 Agpat4 Vash1 Pbx1 Dlg4 Afdn Pak6 Ccnd1 Tent5c Plk2
Clstn1 Samd14 Ryk Ttc39b Castor1 Ttc39a Cpxm1 Epdr1 Cavin3 Abca1 Slc25a27 Ctso Neurl3 Vill Dusp4 Cyp7b1 Sertad1 Lama5 Pcdhgb1 Igsf9b Ecscr Osmr Fnbp1l Trim47 Adcy9
Cep126 Fzd3 Shb Epha1 Dlg5 Fam171b Cracd Xaf1 Sema6d Plaat3 Med12l 2900026A02Rik Carmil1 Nkx2-3 Fam169a Podnl1 Plod2 ZNF660 Sox6 Itsn1 Ptk2b Prkcq Smtnl1 Snx33 Atat1
Ctnnal1 Fcho2 Hif3a Pkhd1l1 Zfp28 Syde1 Setbp1 Rarb Plek Maff Ccl27a Rap1gap Hid1 Gng11 Timp2 Egfl7 Cd46 Spire1 Cbx6 Bbs10 Adgrl2 Tmem176b Plag1 Fsd1l Ptprcap
Rras2 Tgfbr3 Bgn Msh5 Ndn Myct1 Pld2 Phlpp1 Paqr7 Cyria Arhgef25 Tnfsf10 Ankrd13d Apbb2 Inpp4b Cd248 Plxna3 Col16a1 Lgmn Vsig2 Insl6 Epb41l4b Rab4a Ro60 Zfp579
P3h4 Myo1d Exph5 Pcgf2 Slc27a6 Ccser1 Mapk11 Ulk1 Slc7a7 Hbegf Rxra Padi4 Isg20 Slc7a4 Enpp5 Parp12 Slc24a5 Timp3 Procr Eps8l1 Slc22a17 Irf2bpl Apoe Pbx3 Sp4
Gab1 Cavin2 Gimap8 Hacd4 Rab11fip5 Calcoco1 Cplx2 Ube2e2 Efcc1 Gmnn Syt11 Clcf1 Mllt6 Dennd3 Acp3 Septin8 Rasip1 Pabpc1l2b Fkbp14 Tob1 Fbxo44 Aqp1 Dop1b Ksr2 Trib2
Socs3 Dock7 Sema4b Morn4 Rbm11 Il27ra Sfrp1 Plxdc2 Pdzk1ip1 Kif19a Tsc22d1 Camsap3 Dennd5b Plscr4 Eno2 Fam219a Ggact Marveld2 Grk5 Fry Arhgef17 Foxd2 Fam110c Fgfr1 Zswim5
Herc6 Gp1ba Nckap1 Rilp Cd9 Stat4 Nrxn1 Fam131a Klhl8 Stxbp1 Pitpnm1 Gnaz Hoxb9 Exoc3l2 Kif9 Pnma8c Syngap1 Sh3bp5 Cysltr2 Mab21l2 Glis2 Adgrl4 ZNF831 Ccdc112 Spaca6
Trim6 Mapk8ip1 Ampd3 Lrrc70 Garre1 Ephb6 Nabp1 Rgs3 Nbea Mr1 Irf7 Tbxa2r Ramp2 Tlcd4 Dnaja4 Rcor2 DYNLT2 Mfng Mpp2 Fbxo10 Zhx2 Arl6 Zbtb4 Ubl7 Mboat2
Dusp1 Ly75 Lpp Shroom3 Tcaf1 Il1rapl2 Arhgap28 Lysmd2 Rgmb Ankrd33b Rbfox2 Hoxc6 Rras Chrnb1 Fmn2 Sema7a Ophn1 Rnf122 Ror2 Rora Clcn5 Vsig10 Mmrn1 Cd38 Fgd1 Rara
Dusp16 Iqcb1 KIAA1614 Cdc14b Aldh1l1 Hdgfl3 Osbpl1a Kbtbd11 Zfp827 Sall2 Hspa12b Myom1 Tceal5 Hsf4 Ptk2 Cimap1b Por Dok2 S100a6 Dmpk Morc4 Gipc3 Dock6 Klhdc8b Hoxa6
Septin4 Egr1 Atp7b Pkd2 Prkd2 Ddah2 Shisa9 Shroom4 Cd302 Tbc1d30 Flywch2 Psd Pls3

Down-regulated or lower (1394):
Rab3d, Clec12a, Dlgap5, Cenph, Aaas, Mmgt1, Kif2c, Hspa5, Mapkapk3, Sae1, Gen1, Atp6ap2, Zeb2, Pla2g15, Otulinl, Mms22l, Alyref, Arhgdib, Rasa4, Dbi, Ankrd28, Gfi1, Tex2, Ass1, Atad2,
Mmp19, Arl11, Cdk2ap2, Tuba1b, Btk, Anapc15, Ppp1ca, Hpse, Mrpl42, Rgcc, Cep295, Wdr76, Kdelr2, Plaa, Gxylt1, Pa2g4, Ipo5, U2af1, Srprb, Nudt19, Ndc1, Tmed2, Bak1, Mrps22, Ramp1,
Cep152, Mrpl33, Nup85, Nap1l1, Egln3, Rbbp8, Tmem256, Pik3ap1, Gemin6, Ccnb1, Ctsh, Dtl, Arap2, Irf2bp2, Vim, Mapkapk2, Gpd1l, Nhsl2, Ppm1f, Daam1, Cacybp, Tpm4, Dld, Nxt1, S1pr3,
Adgre1, Atf6b, Suv39h1, Ndufb1, Kif14, Serpine2, Aldh1b1, Tdg, Rfc5, Ranbp1, Rhob, Ccnf, F13a1, Palm, Larp1, Hmgn5, Tank, Ly9, Cdc25a, Gpr65, Mphosph10, Ppib, Hsph1, Nucb2, Psmd14,
Spdl1, Mrnip, Rpia, Pbdc1, Fkbp4, Ndufs8, Vma22, Spc25, Sart3, Trim27, Gorasp2, Ermp1, Gria3, Cdkn2c, Ppm1m, Ly86, Med8, Ncf2, Zfyve19, Pphln1, Mrpl58, Gspt1, Pno1, Foxn2, Odf2,
Baz1a, Ccnb2, Nedd9, Rad51ap1, Uqcr11, Eif1ad, Slc22a4, Kif18a, Tra2b, Gadd45gip1, Ptpn7, Tpi1, Ndc80, Haus5, Tor1a, Etf1, Chlsn, Rmi2, Calu, Pgp, Ybx3, Unc93b1, Erp44, Zbed4, Mia3,
Naa50, Pelo, Rars1, Stmn1, Exosc8, Igfbp4, Morf4l2, Nrg2, Arid3a, Taf9, Ncln, Uqcc2, Uchl3, Impa2, Fkbp11, Fam222a, Mrps26, Rtn3, Tmem119, Ints15, Mlec, Rab44, Necap2, Bub1, Ube2g2,
Gmfg, Cdk2ap1, Vav3, Hck, Srp72, Idh1, Nup155, Mars1, Gins3, Rin3, Ltb4r1, Nqo2, Chml, Anp32a, Arcn1, Endod1, Nup93, Ube2a, Bora, Pold2, Nfatc2ip, Dhx29, Nt5c, Cad, Cwc15,
Npm1, Arhgap19, Tsfm, H2az1, Ndufb6, Etfb, Dut, Sdhc, Trem1, Fsaf1, Rflnb, Cerk, Magohb, Pgd, Gas7, Ssr3, Poc1a, Ifi30, Knstrn, Xylt1, Aars1, Mpo, Glrx5, Spcs2, Alg8,
Tmem192, Psmg3, Utp20, Bub1b, Tmed9, Ccne2, Ddx21, Smc6, Fen1, H2ac19, Nudcd2, Slpi, Sec61a1, Nlrp1a, Cldnd2, Sf3a2, Apmap, Slc29a1, Rbfa, Cnnm2, Mrps15, Aurka, Ccdc117, Hdc, Slc7a5,
Hjurp, Zdhhc3, Hspa4, Srp19, Tigar, Atp5if1, Cep55, Fignl1, Ppp2r1b, Plekhg3, Mlxipl, Cenpf, Dnajc9, Ttk, Itgb5, Fbxo5, Gadd45b, Ticam2, Hras, Tpx2, Pxylp1, Eri1, Tfdp1, Casp8ap2, Ostn,
Sun2, Znrf2, Ide, Ubash3a, Grpel1, Kcnj2, Uqcrc1, Srp68, Nop56, Eaf1, Kif22, Mrps14, Hexa, Mgat5, Cst7, Ms4a2, Parp8, Knl1, Ostf1, Sla, Pask, Mad2l1, Adss1, Erlin1, Jdp2,
Calr, Cdc45, Brix1, Anxa6, Xpo1, Hspa8, Mrpl44, Tmprss3, Dhfr, Metap2, Wee1, Mdh2, Ncbp1, Bfar, Smarca5, Eif5a, Micu1, Itpripl1, Pidd1, Ttyh2, Igsf8, Tbc1d31, Lsm6, Hvcn1, Pstpip2,
Gtf2f2, Ywhah, Pi16, Tmpo, Pnkp, Nup54, Dpp9, Trabd, Slk, Cdc34, Cyrib, Xbp1, Mgst1, Heatr1, Pfdn6, Pik3r6, Sh3bgrl3, Tubb4a, Iqgap3, Prss16, Ogn, Chchd3, Chsy1, E2f8, Slbp,
Cpa3, RNASE2, Cenpe, H1f2, Farsa, Sec61b, Dctn1, Atp5me, Rinl, Dek, Rgs10, Rpn1, Syncrip, Snrpd1, Rhou, Brca2, Sgms2, Gapt, Nudt5, Snrpb2, Bid, Tcn2, Ptgr1, Nusap1, Dap,
Dgkd, Prc1, Psmc4, Golm1, Gys1, Cnn3, Prps2, Thoc6, Tspan5, Cit, Mthfd1l, Depdc1b, Vdac2, Trim45, Eif2s2, Pdcd4, Hdgf, Calm1, Supt16, Wdhd1, Vcam1, Tnfsf13, Eif6, Uggt1, Tcp1,
Rbmx2, Gnpnat1, Me2, Abcc4, Flna, Arfgef3, Cep72, Pcbp1, Ncf4, Atp5mk, Thop1, Tagap, Far2, Tada2b, Hnrnpd, Ulbp1, Fndc3b, Kntc1, Pacc1, Pdss1, Mcm2, Fkbp2, Sntb1, Snrpd3, Cgas,
Ak2, Tbc1d2b, Cenpu, Dock10, Hrob, Sirpa, Gusb, Tomm22, Apba1, Arhgef39, Ticrr, Bard1, Chchd2, Anxa2, Lsm12, Nudt1, Mrpl20, Uqcrq, SGO2, Stoml2, Rps6ka2, Lactb, Itgal, Slc43a3, Cotl1,
Atp13a3, H1f4, Ctps1, Armcx4, Trip13, Rab27a, B4galt6, Ctdp1, Ect2, Vegfa, Ube2s, Psat1, Lrpprc, Cdk4, Esco2, Prelid3b, KIF4A, Cd300lb, Cry1, Arap3, Rbms1, Pgk1, Sass6, Ppia, Haspin,
Rtkn2, Timeless, Txndc11, Sephs2, Btla, Itga1, Idh3a, Prkcb, Skp2, Sdf2l1, Map3k15, Uck2, Utp14a, Ndufb5, Ap3s1, KIAA0040, Snrpa1, Aldh9a1, Zbtb35, E2f1, Larp4, Top2a, Ccdc125, Cyba, Steap3,
Timm13, Nt5dc2, Npc2, Cip2a, Atrnl1, Mpc1, Pmf1, Stom, Psmd7, Kpna2, Galnt3, Dnajc2, Pdap1, Gtpbp4, Pola2, Calm3, Cbx5, Cope, Prom1, Dnajb11, Chaf1a, Magt1, Lamtor2, Hmga1, Map3k20,
Tm6sf1, Ezh2, Pcyox1, Twf2, Ccz1, Entpd7, Gars1, H1f1, Creld2, Bin1, Mthfd2, Hars1, L2hgdh, Sec23b, Lin54, Ncapd2, Sele, Themis2, Brip1, Smg5, Mrpl19, Ckap2, Atp1a3, Taf1d, Card9,
Suz12, Cars1, Bub3, Cks2, Atp5mc1, Pabpc1, Got2, Ifrd2, Dot1l, Psmd13, Drc7, 4833439L19Rik, Rrbp1, Dynll1, B3gnt2, Cd68, Selenos, Sorl1, Cldn15, Fzr1, Erp29, Enkd1, Neil3, Cox5a, Mcm3,
Dnajc3, Chek1, Dnmt1, Rrs1, Manf, Sh2b2, Ska3, Dtymk, Psmb5, Rnaseh2b, Cdc7, Rrm2, Trappc14, Pclaf, Ero1a, Hsp90aa1, Mrto4, Cep76, Edem3, Rfc4, Piezo1, Pcyox1l, Padi2, Aspm, Wdr62,
Rab7b, KIAA0930, Mrpl22, Dock8, Ccr2, Hsd11b1, Zbtb18, Donson, Sgo1, Ncaph, Shmt1, Gsto1, Pgam1, Ufc1, Gtse1, Atp5mc3, Ndufb7, Uqcrfs1, Frat2, Cmtm7, Mif, Phb1, Tdp1, Pbk, Pole,
Rngtt, Chdh, Wdr46, Rangap1, Lpgat1, Eif4a1, Ckap4, Pde6d, Cbx3, Birc5, Cdc20, Nup205, Cby1, Rassf4, Tmem248, Idh2, Hmgn2, Selplg, Pold1, Nuf2, Arhgdia, H3c13, Txn1, Mcm6, Eif3a,
Nop2, Ciao2a, Rpn2, Zwilch, Hspe1, Topbp1, Cycs, Stt3b, Rad51b, Nans, Apaf1, Tmsb4x, Kif15, Mki67, Kdg4, Mcm4, Fbxo48, Prg3, Ccne1, Gla, Otogl, Nfil3, Rgs2, Pglyrp1, Rhog,
Ucp2, Mcm10, Lpcat2, Rnf43, Ckap5, Ctdspl, Celsr3, Abca13, Fam111a, Dhx38, Spns3, Ccdc124, Ssr4, Atp6v0c, Uba5, Rad17, Gpx1, Ndufa1, Slc9a9, Lsm5, Slc16a1, Lmnb1, Kctd20, Pdia6, Mcu,
Impdh1, Gmppb, Cd180, Clspn, Lmo4, Mogs, Ssr1, Cox6b1, Ppp1r14b, Aldh4a1, Slc30a5, Lrr1, Lta4h, Kif20a, Atrn, Rfc2, Rps27l, Dkc1, Dna2, Baz1b, L3mbtl2, Kif24, Surf4, Atp1b3, Eloa,
Hdlbp, Ptma, Dstn, Nup62, H3c1, Cx3cr1, Ddx49, Tkt, Aars2, Dsn1, Slc75a1, Asap1, Ndufa5, Cybb, Nucks1, Flnb, Tm7sf3, Recql4, Gmnn, Tuba1c, Tk1, Evi2a, Stk16, Eif4a3, Slc31a2,
Prkcd, Rad54b, Tspan2, Cinp, Eef1e1, Chtf18, Ptges3, Ccdc34, Ak4, Epx, Anp32e, Spc24, Actr3, Tespa1, H1f5, Ctsz, Mtpn, Ccdc22, Tmem43, Csf2rb, Cers6, Tedc1, Macroh2a1, Slc25a12, Tars1,
Mrps27, Plk4, Mcmbp, Ddias, E2f2, Ankrd44, Arhgap30, Tmem97, Pif1, Shmt2, B4galt1, Lgals1, Tomm40, Ddost, Pygl, Polq, Npm3, Flot2, Ebp, Bsn, Arhgap11a, Bag1, Ppat, Lpo, Ndufc1,
Dpy30, Coxfa4, Agps, Sapcd2, Zfp367, Fgl2, Prr11, Gatm, Fabp5, Aarsd1, Cfl1, Ggta1, Lyar, Ercc6l, Hirip3, Hmmr, Dio2, Sub1, Ppp1r21, Cndp2, Mns1, Fut7, Atp5po, Lmnb2, Anln,
Ctss, Mgat2, Mogat2, Prss57, Edem1, Ttc13, Runx3, Anxa3, Nfam1, Tmem229b, Ern1, Mospd3, Saxo6, Exosc3, Bop1, Dctpp1, Slc25a5, Nudt3, Mcf2l, Mis18bp1, Tmem184c, Tonsl, Slc39a7, Nkg7, Tmem258, Plac8,
Wdfy2, Pld4, Cox7c, Myo1f, Tmem150b, Dcp2, Spag5, Fancd2, Rab21, Fanci, Gng12, Fmnl3, Rpa3, Fuca2, Diras2, Mcm5, Exo1, Apex1, Mrpl40, Pgls, P4hb, Ddx39a, Ndufb8, Ssrp1, Tmx4,
Umps, Vsir, Tmem165, Eif3b, Mcm7, Cebpa, Ppp2r5d, Snrpg, Pabpc4, Atp2a2, Ankle1, Soat1, Hmgb2, Rcc1, Ccdc88c, Incenp, Lrp1, Rnpep, Nxn, Mefv, Mrpl18, Haus6, Dlat, Nudt4, Add3,
Bltp3b, Smc4, Tspoap1, Ncapg2, Ccdc25, Ahsa1, Sap30, G6pdx, Tubg1, Rpa2, Cenps, Med21, Ifngr2, Galns, Clec5a, Tyms, Cd37, Bbln, Abcf2, Gpc1, Suclg1, Sntb2, Cep85, Ddx41, Sar1b,
Agpat5, Igsf6, Arsb, Lman1, Bcat2, Rad18, H2ac25, Cd52, Arrb2, Ndufs6, Cfap57, Galk1, Lman2, Myb, Cd48, Psmd1, Brca1, Oxct1, Hsd17b4, Mastl, Cenpa, Tec, Rbbp4, Msantd3, Pold3,
Rpl36al, Azin1, Hlx, Septin11, Dok3, Dpy19l1, Cebpd, Acaa2, Mlkl, Rfwd3, Cd34, Mtus1, Evl, Hint1, Plxnd1, Kif18b, Gpc3, Spi1, Serp1, Dus1l, Tada1, Tifab, Tasl, Lrrc25, Recql,
Uhrf1, Tex30, Ipo7, Syce2, Nol9, Ufsp2, Nrp1, Cox7b, Phf5a, Tram2, Cfp, Srm, Prtn3, Rrm1, Slc7a1, Ppm1g, Il17rb, Eif3g, Pinx1, Sdhd, Dazap1, Pop1, Tipin, Fgf3, Cep350,
Tspo, Nup50, Nudc, Aatk, Cks1b, Stt3a, Acot7, Cd244a, Senp5, H2ac4, Asf1b, Abcb7, Mad1l1, Srgn, Cdc6, Gins1, Tmsb10, Mcee, Cdk5r1, Abcd2, Usp39, Tfrc, Irf8, Akna, Nutf2,
Foxm1, Sema4a, Trim16, Bud23, Atp5f1b, Kif20b, Emilin2, Pcna, Fcer1g, Ctsg, Nin, Cox7a2, Siva1, Trim59, Lat2, Top3b, Anp32b, Rnf168, Dera, Tcf19, Parp1, Ppih, Cdca4, Arl1, Atp8b4,
Ppp2cb, Hspa2, Cct6a, Gpr160, Metrn, Tmed10, Abcb10, Eif2s1, Dtx4, H2ac20, Tiam1, Mnd1, Gart, Tmed3, C1galt1c1, Gfod1, Arhgap9, Ttf2, Ccdc18, Ltv1, Ssr2, Zbtb16, Cenpo, Mrpl28, Eme1,
Hprt1, Abracl, Nup133, Mydgf, Rad54l, Sh3kbp1, Cenpp, Mrpl51, Troap, Gm2a, Fkbp5, Psmc3, Nop10, Rogdi, Depdc1a, Cdt1, Hp, Bmx, Reep5, Pdzd8, Hnrnpab, Cenpn, Syk, Mthfd1, Lrp8,
Ola1, Hyou1, Rgs19, Nkrf, Ccna2, Mrpl41, Plppr3, Znhit1, Cd44, Adgrg3, Mcm8, Sltm, Rad51, Xrcc2, Selenoh, Cebpe, Zfp703, Lamtor4, Kif17, Mgam, Gapdh, Nup107, Cdk1, Ung, Snrpf, Nubp2,
Cct8, Satb1, Lrrc59, Tgfb1, Sell, Slc35b1, Aunip, Ska2, Cdk6, Fcer1a, Tmem156, Dlst, Cxcr4, Uap1, Psmc3ip, Canx, Taf2, Sh2d5, Itgam, Lcorl, Raly, Psma1, Adam15, Capza1, Zmynd19,
Hat1, Trh, Sms, Zgrf1, Atp1b1, Kcnab2, Plk1, Shcbp1, Arhgap15, Ncf1, Racgap1, Slc35e1, Ube2c, Pdia5, Cenpm, Cdca3, C1qbp, Ddx28, Orc6, Kif11, Daglb, Alox5, Olr1, Pola1, Blm,
Mrpl12, Fam117a, Msrb1, Ckap2l, Neurl1a, Zdhhc16, Pdia3, Sem1, Pram1, Ebna1bp2, Atp5f1a, Lyst, Haus4, Pigq, Cep128, Ppil1, Papss2, Lig1, Ska1, Ncam1, Elane, Tufm, Uchl5, Ints8, Pgm3,
Sanbr, Elovl5, Rp2, Pole2, Herpud1, Chst13, Ncapg, Cdca5, Ifngr1, Suv39h2, H2aj, Fdps, Gfm1, Stip1, Golt1b, Cox6c, Pkmyt1, Nhp2, Aoah, Usp1, Oip5, Rtn4r, Vapa, Orc1, Ndufs5,
Ybx1, Nolc1, Trps1, Ube2w, Pgcka1, Ttc39c, Parpbp, Cox5b, Fanca, Rnf126, Tbl2, Lin9, Sec61g, Psmb7, Sec11c, Zcchc17, Spidr, Rrp12, Lcn2, Mis12, Kif23, G6pc3, Phb2, Sec13, Fes,
Melk, Fancm, Nostrin, Lsm2, Rasgrp2, Hnrnpll, Vrk1, Actl6a, Utp18, Hmbs, Aurkb, Dram1, Jpt2, Nol10, Hspa13, Hspd1, Anxa1, Tbl3, Nrm, Chst12, Ap1s2, Slc25a25, Ndufa2, Rnf26, Cmc2,
B4galnt1, Hsp90b1, Amdhd2, Parvg, Tyrobp, Nelfe, Cdca7, Nsl1, Cdca2, Rab31, Scarb1, Prkci, Prelid1, Prim1, Kcnk12, Rpe, Actr2, Tmem39a, Gsr, Tent5a, Hells, Cd53, Bri3bp, Nuak2, Pdia4,
Cdkn3, Ppwd1, Banf1, Tbc1d22b, Lrrc20, Kmt5a, Phka2, Svip, Ahcy, Tuba8, Ankrd12, Ruvbl2, Isyna1, Tacc3, Slc24a3, Set, Ptbp3, Spout1, Myc, Dnajc25, Cds1, Ldlrad4, Tma7, Nup210, Clec7a,
Csf1r, Bcl2l13, Il6ra, Alas1, Mbnl3, Uba2, Plod3, Jpt1, Nop9, Itgb2, Cep164, Man2a1, Orc2, Uqcr10, Mical1, Phgdh, Pou6f1, Ap1s1, Pimreg, S100a11, Espl1, Myo7a, Ndufb10, Clta, Bloc1s2,
Atp5pb, Csgalnact2, Afap1, Fut4, Polr2g, Gins2, Nek2, Smc2, Gna15, Fam72a, Adap1, Fancb, Hspa14, Slc68a1, Atg101, Taldo1, Sec24d, Cenpk, Atad5, Rbl1, Dbf4, Mcph1, Mrpl36, Nmral1, Cdc25c,
Nars1, Nasp, Lbr, Hk3, Stil, Cdca8, Erh, Ncapd3, Snd1, Mybl2, H2ax, Man2b1, Slc12a4, Dynlt5, F10, Ncoa4, Tmem50b

Study: GSE147662
